Organism: Homo sapiens
Source: Enrichr library LINCS L1000 Chem Pert
Set type: genes differentially expressed after treatment with a drug or compound
Resource: https://clue.io/

Up-regulated or higher (89):
PVALB, NEU2, EIF5A, MAB21L1, ZSWIM1, ANK1, ATP13A1, ITGA6, SMC3, IFNGR1, AFF1, INPP5B, APMAP, HFE, ITGA7, CDKL3, OR2W1, EIF4B, CALU, TMEM230, CHD5, CUL9, MAPK14, PRPSAP2, DNTTIP2,
ATP6V0E1, COPS8, ALOX5AP, ADRA1A, RREB1, SOX11, CDC14B, MVB12B, ABI2, BNIP3, LAMB4, GMPPA, LOX, H2BC8, EDEM1, PROM1, ASAH1, GABRA6, BAG3, KRT19P2, OPRM1, IDUA, ALG12, LMO4, AKAP13,
DCAF11, MBNL1, LINC00472, CEP104, NENF, BTBD8, FRMPD1, BEX4, PLEKHM1, HLA-DRA, COCH, ALG8, EIF3M, NALF2, PIGV, RGS10, FASTKD5, TGFBR2, FKBP1A, SLC26A1, COPS7B, COL4A3, SCYL3, LHX1, HINT1,
GRIK1, L1CAM, TMT1A, ZNF10, ENPP1, GADD45A, AAK1, ADAMTS7, ITGA5, CLEC7A, MLNR, TEAD3, ADAP1, BIRC3

Down-regulated or lower (80):
RPL18, ALDH3B1, DPYSL4, HESX1, PRKG1, ERG, COL4A1, HIF1A, KDM5B, NPAS2, FGA, DUSP1, BBS7, DCUN1D4, BMP7, TMEM267, B3GNT3, DLGAP1, ERAP1, CRLF2, ARL4A, B3GALT1, GCAT, FBLN1, BLNK,
CASP6, SEMA3B, ZNF335, MPC2, CLPP, BNC2, CREBBP, ARPC4, RREB1, PPP1R14B, PEX5, CPS1-IT1, AOAH, HDGFL3, PRKAR1A, GABRA4, DPF2, TNFRSF4, CROCC, RETREG2, RPS6KB1, CALM1, ITGA4, CPS1, CD86,
AURKA, ASCL1, AP2B1, EPHA3, ATXN7L1, BZW2, NCOA3, HEG1, FAM107A, PGAM1, RPA1, ADAMTS2, ADAMTS8, CD8B, CPNE6, REEP4, BLOC1S1, ARTN, SOX11, CRB1, NPEPL1, KRT31, EMX1, GNG5, DSN1,
PRKAR1B, ATP2A3, ADCY2, ATP5ME, CD84

Gene set: CPC015 PHH 24H-amitriptyline hydrochloride-10.0
